Organism: Mus musculus
Source: Enrichr library TF Perturbations Followed by Expression
Set type: genes differentially expressed after knockdown, knockout, mutation or overexpression of the named gene
Resource: http://www.ncbi.nlm.nih.gov/geo/

Up-regulated or higher (102):
- Snora19 (small nucleolar RNA, H/ACA box 19)
- Ssxb13 (SSX member B13)
- Cfap70 (cilia and flagella associated protein 70)
- Retnlb (resistin like beta)
- Gal (galanin and GMAP prepropeptide)
- S100a8 (S100 calcium binding protein A8 (calgranulin A))
- Ccdc68 (coiled-coil domain containing 68)
- Opn5 (opsin 5)
- Krt18 (keratin 18)
- Opn1mw (opsin 1 (cone pigments), medium-wave-sensitive (color blindness, deutan))
- Plch2 (phospholipase C, eta 2)
- Mest (mesoderm specific transcript)
- Icam1 (intercellular adhesion molecule 1)
- Cacng4 (calcium channel, voltage-dependent, gamma subunit 4)
- Ppp1r3c (protein phosphatase 1, regulatory subunit 3C)
- Tdrd12 (tudor domain containing 12)
- Spata21 (spermatogenesis associated 21)
- Cxcr2 (C-X-C motif chemokine receptor 2)
- Slc6a5 (solute carrier family 6 (neurotransmitter transporter, glycine), member 5)
- Onecut3 (one cut domain, family member 3)
- Otub2 (OTU domain, ubiquitin aldehyde binding 2)
- Iqcf3 (IQ motif containing F3)
- Rrad (Ras-related associated with diabetes)
- Gast (gastrin)
- Dym (dymeclin)
- Vsig4 (V-set and immunoglobulin domain containing 4)
- Kcnj10 (potassium inwardly-rectifying channel, subfamily J, member 10)
- Ppbp (pro-platelet basic protein)
- Cxcl14 (C-X-C motif chemokine ligand 14)
- Palb2 (partner and localizer of BRCA2)
- Spag8 (sperm associated antigen 8)
- Bex1 (brain expressed X-linked 1)
- Iqch (IQ motif containing H)
- Wdr76 (WD repeat domain 76)
- Krt8 (keratin 8)
- Krtap26-1 (keratin associated protein 26-1)
- Dnajc22 (DnaJ heat shock protein family (Hsp40) member C22)
- Rbp7 (retinol binding protein 7, cellular)
- Adora1 (adenosine A1 receptor)
- Ube2c (ubiquitin-conjugating enzyme E2C)
- Mirlet7g (microRNA let7g)
- Dscc1 (DNA replication and sister chromatid cohesion 1)
- H3c7 (H3 clustered histone 7)
- Tex38 (testis expressed 38)
- Sh3yl1 (Sh3 domain YSC-like 1)
- Cxcl10 (C-X-C motif chemokine ligand 10)
- Cd5l (CD5 antigen-like)
- Pvt1 (Pvt1 oncogene)
- Foxa1 (forkhead box A1)
- Nrg3 (neuregulin 3)
- Rnase9 (ribonuclease, RNase A family, 9 (non-active))
- Selp (selectin, platelet)
- Cebpd (CCAAT/enhancer binding protein delta)
- Sprr1b (small proline-rich protein 1B)
- Nlrp2 (NLR family, pyrin domain containing 2)
- Mex3a (mex3 RNA binding family member A)
- Mael (maelstrom spermatogenic transposon silencer)
- Nr4a3 (nuclear receptor subfamily 4, group A, member 3)
- Mmp8 (matrix metallopeptidase 8)
- Mip (major intrinsic protein of lens fiber)
- Clec4d (C-type lectin domain family 4, member d)
- Pgap4 (post-GPI attachment to proteins GalNAc transferase 4)
- Adra1a (adrenergic receptor, alpha 1a)
- Slain1 (SLAIN motif family, member 1)
- Kcnb2 (potassium voltage gated channel, Shab-related subfamily, member 2)
- Gadd45g (growth arrest and DNA-damage-inducible 45 gamma)
- Batf3 (basic leucine zipper transcription factor, ATF-like 3)
- Anxa10 (annexin A10)
- S100a9 (S100 calcium binding protein A9 (calgranulin B))
- Vmo1 (vitelline membrane outer layer 1 homolog (chicken))
- Actrt2 (actin-related protein T2)
- Ccl5 (C-C motif chemokine ligand 5)
- Ccl8 (C-C motif chemokine ligand 8)
- Relt (RELT tumor necrosis factor receptor)
- Slc25a25 (solute carrier family 25 (mitochondrial carrier, phosphate carrier), member 25)
- Il1b (interleukin 1 beta)
- SAA3P
- Lep (leptin)
- Ccn6 (cellular communication network factor 6)
- Ms4a4a (membrane-spanning 4-domains, subfamily A, member 4A)
- Gypa (glycophorin A)
- Mir190b (microRNA 190b)
- Gngt2 (guanine nucleotide binding protein (G protein), gamma transducing activity polypeptide 2)
- Ddit4 (DNA-damage-inducible transcript 4)
- Rab11fip1 (RAB11 family interacting protein 1 (class I))
- Mnx1 (motor neuron and pancreas homeobox 1)
- Cxcl13 (C-X-C motif chemokine ligand 13)
- Mogat2 (monoacylglycerol O-acyltransferase 2)
- Mx2 (MX dynamin-like GTPase 2)
- Slc10a4 (solute carrier family 10 (sodium/bile acid cotransporter family), member 4)
- Nek2 (NIMA (never in mitosis gene a)-related expressed kinase 2)
- Dmrtc1b (DMRT-like family C1b)
- Ffar1 (free fatty acid receptor 1)
- Mical2 (microtubule associated monooxygenase, calponin and LIM domain containing 2)
- H2ap (H2A.P histone)
- Kcnmb4 (potassium large conductance calcium-activated channel, subfamily M, beta member 4)
- Tmem258 (transmembrane protein 258)
- Nek5 (NIMA (never in mitosis gene a)-related expressed kinase 5)
- Foxf1 (forkhead box F1)
- Ctsg (cathepsin G)
- Igkj1 (immunoglobulin kappa joining 1)
- Ldhc (lactate dehydrogenase C)

Down-regulated or lower (272):
Aadac, Loricrin, Abcb11, Abcc2, Acer1, Acsm3, Adgrf4, Adtrp, Agbl1, Ahsg, Aif1, Alb, Aldh1l2, Aldh3b2, Aldob, Alms1, Ambp, Amdhd1, Angptl3, Angptl7, Anxa13, Anxa8, Apoa1, Apoa2, Apob,
Apoc1, Apoc3, Apoc4, Apof, Apoh, Arg1, Asprv1, Tat, Atp1b4, Awat1, Azgp1, B3galt1, C4bp, C9, Calhm5, Calhm6, Capns2, Cpb2, Catsper2, Ccdc3, Ccdc80, Cd109, Cdh1, Chad, Chst1,
Cideb, Cish, Clca2, Cldnd2, Col1a1, Comp, Cps1, Crct1, Crip3, Csrp3, Cst7, Ctxn3, Cyp11a1, Cyp1a2, Cyp7a1, Cyp7b1, Cyp8b1, Dapl1, Dhtkd1, Crp, Dmkn, Dpyd, Dpys, Drp2, Dsc3,
Dsp, Eid3, Elovl2, Elovl3, Elovl4, Elovl6, Elovl7, Etaa1, Etnk2, F12, F2, Fa2h, Fabp1, Far2, Fasn, Fbp1, Fetub, Ffar2, Fgb, Fgf7, Fgg, Fhl2, Flg2, G6pc1, Galm,
Galnt5, Gas2l3, Gc, Gca, Gnmt, Gpnmb, Gpr160, Gsta3, GULOP, Gys2, Haao, Hal, Hamp, Hao1, Has3, Hcn1, Hgd, Hmgcs2, Hpd, Hpx, Hrnr, Hsd17b6, Hsd3b2, Ifna16, Ifna4,
Igkc, Il1a, Il1r2, Il5, Irf4, Itih2, Itih3, Itih4, Kcnj13, Klk5, Klk7, Kmo, Kng1, Kprp, Krt1, Krt10, Krt14, Krt15, Krt17, Krt23, Krt5, Krt77, Krtdap, Kynu, Lce1b,
Lce1c, Lce1e, Lce6a, Lepr, Lgals7, Lgi1, Tbx1, Lrrn1, Ly6d, Ly6g6c, Lypd5, Mal2, Mat1a, Mboat2, Mir133b, Mir24-1, Mir27b, Mir675, Mir99a, Mpz, Mpzl2, Mtarc1, Myh3, Myoc, Nap1l3,
Myc, Nr5a2, Nrbp2, Omd, Orm1, Osr2, Otc, Ovol1, Pah, Pck1, Pdzk1ip1, Per3, Perp, Pigr, Plet1, Plg, Pof1b, Rbp4, Prg4, Proc, Prtn3, Psapl1, Ptgfr, Pzp2, Ramp1,
Rasgef1b, Dsc1, Rgn, Rnasel, Rp1, Saa4, Sack1b, Sardh, Sbk2, Sbsn, Scp2d1, SDR16C6P, Sema3d, Serpina6, Serpinb10, Serpinb2, Serpinb5, Serpinc1, Serpind1, Spp1, Sh3rf2, Skida1, Slc10a1, Slc10a5, Slc25a19,
Slc25a53, Slc27a2, Slitrk6, Sln, Snora24, Snora65, Snora75, Snord118, Snord15a, Snord1b, Snord33, Snord34, Snord35a, Snord38a, Snord49b, Snord52, Snord53, Snord61, Snord73b, Spata22, Spink5, Sprr1a, Synj2, Tacstd2, Tdo2,
Thbs2, Them5, Tmem178b, Tmt1b, Tnni1, Tnnt1, Trex2, Trgv2, Trim29, Ttn, Ttr, Tuft1, Ugt1a10, Ugt2a3, Uox, Upf3b, Upp2, Vat1l, Wfdc5, Zfand4, Zfhx4, Zic1

Gene set: MYC OE MOUSE GSE55272 CREEDSID GENE 1822
Study: GSE55272
